# Fatostatin

Organism: Homo sapiens
Source: Enrichr library LINCS L1000 Chem Pert Consensus Sigs
Set type: genes differentially expressed after treatment with a drug or compound
Resource: https://maayanlab.cloud/sigcom-lincs/#/Download

Up-regulated or higher (247):
A2M, ACSL5, ACTG2, ADAM28, ADGRE5, ADGRG2, ADGRG6, ADRM1, AMIGO2, ANO1, AP3S1, APOL1, ARHGEF40, ASAP2, ASRGL1, ASS1, ASXL2, ATF5, ATMIN, ATP2A3, ATP5MC2, AURKA, AUTS2, BCAS2, BCHE,
BMPR1A, BRCA1, BUB3, C2CD5, CAPRIN2, CBFB, CBR3, CCL5, CCND3, CCNE2, CDC20, CDC25A, CDKN2C, CFH, CHMP6, CILP, CIRBP, CNN1, COL16A1, COL2A1, COL5A2, COL9A2, COL9A3, COMP, CP,
CRELD2, CTPS1, CYBA, CYP3A5, DAAM1, DACH1, DACT1, DGKZ, DHRS11, DHRS2, DLC1, DLK1, DPH2, DPYSL3, ECI2, EGLN3, EIF5A, ELOVL6, ENC1, EPCAM, ERI2, FANCL, FBP1, FCGBP, FILIP1L,
FKBP11, FKBP1B, FXN, FXYD6, G0S2, GAL, GOLGA8H, GPM6B, GPX7, GRIA2, GTSE1, GZMA, HBB, HMGCS2, HNRNPD, HOMER1, HOOK2, HOXB6, HOXB7, HTRA1, HYOU1, ID4, IGF1, IL20RA, INPP5F,
ISLR, ITGB4, ITM2C, JMJD6, KANK2, KCTD14, KIF18B, KIF2C, KRT18, KRT23, KRT8, L1CAM, LAMA5, LAMP5, LANCL1, LGALS3BP, LIMS1, LPL, LRRC17, LSM6, LTBP1, LXN, LYPD1, LYZ, MAT2A,
MATN2, MBNL1, MBOAT7, MECOM, MEIS2, MEST, MFAP3L, MMD, MPPED2, MSLN, MUC16, MUC5B, MYBL1, NANOG, NCAM1, NCAPG, NCOA1, NDE1, NES, NKG7, NNMT, NPTX2, NR2F1, NR2F6, NUAK1,
NUCB2, NUP93, PAEP, PARP2, PBK, PCK1, PDLIM3, PDZD2, PEG3, PIMREG, PLK1, PLK2, PLLP, PLN, PLP1, PODXL, POLE2, POLR3B, PON2, POSTN, PPIP5K2, PPM1H, PPP1R1A, PRDX2, PRKACB,
PROM1, PTCH1, PTGER3, RAB15, RABEP2, RARRES2, RASA1, RBP4, REEP1, RFXANK, RGS4, RGS5, RPP40, RRM2, RTN1, SCGB2A1, SCRG1, SCUBE2, SDC1, SDF2L1, SEMA5A, SEMA6A, SERPINF1, SLC20A1, SLC2A1,
SMURF2, SOBP, SORBS1, SORBS3, SORL1, SPCS3, SPOCK2, SPRY4, SSX2IP, SUPV3L1, SUV39H1, TACC3, TCF7L1, TCN1, TEAD4, TF, TGFB1I1, THBS4, TIMM17B, TLE1, TMEM176B, TMPO, TMSB15A, TMX4, TNFRSF25,
TNS3, TRAPPC3, TRIB2, TRIM14, TRIM8, TSLIG3A, TSPAN13, TXLNA, TXNIP, UCP2, UGP2, USP11, VAMP8, VCAM1, VNN1, WFDC1, WWP2, ZBTB20, ZIC1, ZMYND8, ZW10, ZYX

Down-regulated or lower (248):
ABCC1, ABHD4, ADA, ADAMTS1, ADM, AGPS, AHCYL1, AKR1B1, AKR1B10, AKR1C1, AKR1C2, AKR1C3, ALDH1A1, ALDH1A3, ALDH3A1, ALDH3A2, ANKRD10, ANPEP, ANXA1, ARL4C, ASAH1, ASPH, ATF3, ATP6V1C1, BBOX1,
BHLHE40, BLVRB, CAV1, CCNG2, CD164, CD1E, CD52, CD55, CD59, CDKN1A, CEACAM6, CEBPB, CEBPD, CHI3L1, CITED2, CLCA4, CLDND1, CLEC2B, CNN3, COLEC12, CPB1, CRABP2, CRCT1, CRK, CRNN,
CSTA, CXCL1, CXCL8, CYB5A, CYP1B1, CYP51A1, DAPK1, DDIT4, DDX3Y, DHCR24, DHCR7, DPYD, DSG3, DUSP10, DUSP5, EIF1AY, EIF4G1, ELANE, ELL2, ELOVL5, EMP1, ENPP2, EPB41L3, EPHX1, FADS1,
FDFT1, FDPS, FGFBP1, FGG, FOSB, FOSL1, FST, FZD6, G6PD, GADD45B, GATA6, GCLM, GEM, GLUL, GNG11, GNPDA1, GNS, GPNMB, GSR, GSTA4, HACD1, HBP1, HMGCR, HMGCS1, HMOX1,
HSPA4, HSPB8, ID2, IDH1, IDI1, IER3, IFI44L, IFNGR1, IFT57, IL1R1, IL1RN, INSIG1, IPO13, JAG1, KDM5D, KLF4, KRT15, KRT5, KRT6A, KRT6B, KTN1, KYNU, LAMP3, LDLR, LPIN1,
LSS, LY96, MAFB, MAFF, MALL, MAOA, MDFIC, ME1, MGST3, MLLT11, MMP1, MSMO1, MXI1, MYO1B, NAMPT, NDRG1, NEU1, NFE2L2, NFIL3, NKX2-1, NPC1, NPC2, NQO1, NR0B1, NRN1,
NRP1, NUPR1, OPN3, PANK3, PCNA, PDK4, PEA15, PELI2, PGC, PGD, PIR, PLPP3, POLR2K, POPDC3, PRDX1, PSAP, RAB11FIP1, RAB31, RAB38, RAB7A, RABGGTB, RAD23B, RALA, RBM47, RGCC,
RHCG, RHOA, RHOH, RIOK3, RIT1, RORA, RPS4Y1, RRAD, S100A14, S100A7, S100A8, S100A9, SC5D, SCD, SCEL, SCPEP1, SDCBP, SELENOP, SELL, SERPINB2, SFTPA2, SFTPB, SFTPC, SFTPD, SGK1,
SIK1, SLC19A2, SLC1A1, SLC1A3, SLC38A6, SLC3A2, SLC7A11, SLC7A7, SLC7A8, SPART, SPP1, SPRR2B, SPTSSA, SQLE, SQSTM1, SREBF2, STOM, STX3, SYBU, SYPL1, TALDO1, TCEAL9, TFPI2, TGM3, THBD,
TIPARP, TKT, TLR4, TM4SF1, TMEM135, TMEM230, TMOD3, TNFAIP8, TPD52L1, TPM4, TRAM1, TRIM16, TSC22D3, TSPAN7, TXN, TXNRD1, UBE2A, UCHL1, VAMP7, VAT1, YBX3, YME1L1, ZFP36
